# CPC007 VCAP 24H-geldanamycin-10.0

Organism: Homo sapiens
Source: Enrichr library LINCS L1000 Chem Pert
Set type: genes differentially expressed after treatment with a drug or compound
Resource: https://clue.io/

Up-regulated or higher (79):
AHR, AJAP1, ALDH1L1, ALOX5AP, ANGPT2, ANK1, ATP2B2, ATP8B2, BET1, BEX4, BICD2, CAD, CD59, CEBPB, CENPC, CHD5, CKLF, COQ8A, CRYZ, CTTN, DICER1, DSG2, DTL, DTNA, EDA2R,
EDN1, EFCAB11, EIF1AX, EML3, EPAS1, GHITM, GREM1, GRHPR, GRM1, H2BC8, HAVCR1, HAX1, HSP90B1, HSPH1, IDUA, IL6ST, ITSN2, KCNK1, KLHL21, LDB3, LINC03124, LMO4, LPCAT4, LSM14A, MELK,
NAXD, OGFRL1, OXCT1, PEA15, PHGDH, PIK3C3, PKLR, PLXNA1, POLD4, PPARG, PPP1R14B, PREPL, PTGDR, PUS7L, QKI, RFPL2, RFX1, RGS5, RIMS2, RITA1, RPL18, SIKE1, SLC30A10, SLC3A2, SOD2,
SOX11, SPINK2, SRC, ZNF586

Down-regulated or lower (77):
ABHD2, ABHD4, ACOT9, ADGRE3, AGK, AKAP13, ALMS1, ANK1, AP2S1, ARHGAP26, ARID5B, ARL4A, ATP2A3, ATP2C1, ATP5MJ, ATP6V1D, ATXN1, BCL6, BDH2, BTN2A2, CACNA1I, CACNG5, CAPN2, CASP1, CASP3,
CENPN, CHMP6, CIB2, CNOT4, COASY, CTTN, DKFZP434A062, DPP6, DUSP3, EIF4EBP1, EPS8L2, EXTL1, FGF2, FOLH1, FTCD, GABBR1, GART, GAS7, GPATCH1, GRIA3, GTF2E2, GUCY1A2, H2AC4, H2AC6, HDGFL3,
HFE, HPCA, IL1B, KLHL35, KLK10, LLPH, LPGAT1, ME2, NABP2, NALF2, NCK2, PAK4, PEG3, PRKACA, PSMB10, PSMG1, PSTPIP2, RAB27A, RFX5, SKIC2, SKP1, SMNDC1, TPI1, TRIB1, ZNF10,
ZSCAN18, ZSCAN2
